Gene set: BST2
Species: Homo sapiens
Database: Harmonizome dataset LINCS L1000 CMAP CRISPR Knockout Consensus Signatures
Description: bone marrow stromal cell antigen 2. Bone marrow stromal cells are involved in the growth and development of B-cells. The specific function of the protein encoded by the bone marrow stromal cell antigen 2 is undetermined; however, this protein may play a role in pre-B-cell growth and in rheumatoid arthritis. [provided by RefSeq, Jul 2008] (NCBI Entrez Gene Database, 684)
Link: https://ncbi.nlm.nih.gov/gene/684
Set type: gene perturbation
Association: gene-gene associations by differential expression of gene A following perturbation of gene B
Measurement: gene expression by L1000 assay

Increased expression (249):
CXCL8, ADO, HSPA1A, FIS1, CNPY3, PHLDA2, IL7R, MET, XPO7, ETFB, CCL20, NIBAN1, MMP1, RELB, UCHL1, C3, TNFRSF10B, JMJD6, MAGEA3, CEBPA, IKBKE, ITGB2, TNNC1, CHI3L1, AZGP1,
TTN, SPRED2, IL32, CRYAB, TNFSF10, TENT5A, FXYD5, NQO1, HSPB7, STAT6, CXCL13, LTF, GSTP1, GNAS, ZDHHC6, ERBB3, MYBPC1, CTSB, BST2, PPP1R1A, PGGHG, ACSL1, CD151, SOX11, HACD1,
MVP, CDC34, NPEPL1, TNNC2, TGM2, S100A8, LAT2, TNFRSF12A, TNIP1, AIM2, RNF128, DNAJB2, MXRA7, SIRT3, IFI30, PTN, CD74, CAPG, GPNMB, CAPNS1, LGALS3BP, PLAUR, ANGPTL4, AKR1C2, CCDC86,
PFKP, PARP4, XIC, ATP1B1, ALOX5AP, HMOX1, CKM, MXI1, CD81, DNAJC2, BCL3, MYBPH, GPI, CYB5A, LCP1, MKNK1, FPGS, PLK1, MYH3, ARPC1B, CCL5, DENND1B, PDHX, ATP6V1D, RNPEP,
LTB, POLDIP2, POLR2I, EGR2, ACTC1, ACTN2, RBCK1, KRT15, RABEP2, OXTR, SEMA3C, MBOAT7, SLC2A1, MYL11, LGALS8, IL1RN, LONP1, APMAP, ECM1, RSL1D1, CDK14, KRT18, STX4, MYDGF, NIT1,
FXYD1, FCMR, TNS1, XAF1, GCLC, IDH1, ZNF395, VWA8, UBXN6, ADM, TGFBI, DEPP1, MED13, PEG10, MYBPC2, INPPL1, SLIT2, GABARAPL1, SND1, PCBD1, TCL1A, SLC7A11, UBE2S, SLN, TAF10,
PIK3CD, CD79B, ATP2C1, STEAP1, RBPJ, ADIPOQ, RNF125, STK39, G6PD, SEC14L2, DAPK3, NR0B1, ATP13A3, IL6, CES1, ABCC10, GSPT2, GPX3, CHPF2, LRP4, TIMP1, PLEKHJ1, NKG7, HILPDA, STUB1,
STX1A, TBL2, BCAT2, SOHLH2, CD55, BSG, SLC39A14, SNAP25, CTPS1, SLC67A1, IRS2, NEU1, TRIP6, SKIC2, COG7, PGD, RRBP1, NMB, DUSP2, LAMB3, NPC1, TMEM45A, SQSTM1, CAMK1, RFC2,
ADSL, EGR1, AMDHD2, OBSL1, NDRG1, GNMT, SSR4, PTOV1, CD70, HLA-A, RHBDF2, CSTB, GTPBP2, LEP, MLLT11, PDCD5, MUC5AC, P4HA2, VPREB3, LPXN, FNDC3B, CHMP4A, GALE, TGFB1, TGDS,
QSOX1, PARP8, ITGA3, RNMT, IL2RB, FAM117A, KLHDC3, NDUFA3, MYL1, S100A11, CHMP7, CSRP3, SBNO2, MOXD1, ABHD4, ATP6V0E2, CELP, MYH8, DOHH, LBH, FBL, WASHC4, BAG2, NT5DC2

Decreased expression (250):
ARHGAP29, S100P, PEG3, HS2ST1, SCGB2A2, AGR2, MAP7, AMIGO2, RAPGEF5, CHST15, PELI1, SCGB1D2, IFI27, THBS1, DNAJC6, TMSB15A, DHRS2, FRZB, SPARCL1, HERPUD1, NEDD9, HEPH, MAN1A1, NFIB, PTPRN2,
EFHD1, FKBP1B, DPYSL2, CRIP1, ARPP19, PLXNC1, MERTK, LAMP5, GPM6B, CCP110, MYO5C, CXCL12, CLU, QKI, COL3A1, RTN1, OSR2, NR2F1, NID1, SLC39A8, SFN, SCGB2A1, GPM6A, HIGD1A, RNASE1,
ADIRF, FAM171A1, CDKN1B, CPE, CLEC2B, WFDC1, C7, DLK1, MGP, SAP30, HSPA2, METRN, RARRES1, SNAI2, RAB11FIP1, PDGFRA, TSPAN7, SCN3A, ENPP4, NAP1L3, NDN, TXLNA, TPD52, KRT5, RNF167,
SCD, IGFBP5, ALCAM, KRT23, EIF5A, CADM1, RPS6KA2, SPINT2, UGT2B17, CLIC5, FGL2, KCTD12, P2RY14, ADGRG6, COLEC11, PMP22, GBA3, NINJ2, GJA1, ICAM2, OLFM1, PBX1, KRT19, TXNIP, MYLK,
KLK8, DKK1, ITGA8, GATM, PLN, AGTR1, DRC9, PLEKHF2, RPS4Y1, RECK, WDR47, ABCA8, H1-2, ANO1, ARHGAP6, ALDH1A1, TOB1, CDH1, TPBG, TYRP1, SLC25A5, FGF13, DACH1, PAPSS2, TUBA1A,
CDCA4, CSF2RB, MS4A4A, ESR1, CCND2, GALC, NID2, DHRS11, LOXL1, CNR1, ACKR3, ASRGL1, ICAM4, FBLN5, PRKAR2B, CCN2, GNAQ, LSM5, ANK2, AASDHPPT, TPPP3, AHR, RFK, EFHC2, DDHD2,
HLA-DQA1, AOC1, NPY1R, ST6GALNAC5, SSBP2, LANCL1, CCNE2, TOX3, PROM1, HBB, GAD1, SI, DUT, DCN, KAZN, FGFR3, BAMBI, CSTA, ACADM, MCTP1, CHAC1, TFDP1, PRKACB, VWF, ZSCAN18,
HSD11B2, CPT1A, HTRA1, DMBT1, MTUS1, SEMA6A, CEP70, CRYZ, EAF2, TCF21, COL6A3, SYNGR3, CLCA1, PID1, SYBU, TBPL1, SRPX, CAMK2N1, TMT1A, ISOC1, IL6ST, TSC22D2, SAMSN1, PSD3, F2RL1,
JADE3, RNASE6, EFNB2, HSPB1, TMEM100, AQP1, PBLD, SERPINA6, COL21A1, BMP6, SSX2IP, ECM2, HGF, TNFRSF17, FCER1A, VNN1, SGPP1, JAG1, ARHGDIB, IL1R1, AMD1, OAT, CILP, HELLS, ANXA1,
ACAT2, COBLL1, SMAD6, SLC44A4, ZNF423, ITPRID2, SOX9, ZBTB10, TLR4, NR2F2, MYRIP, TBL1XR1, IARS2, GIMAP6, TARDBP, OIP5, CCNF, DMXL2, ARNT2, LYPLA1, CDC42EP3, CPS1, KLF4, FBXO5, IDE
